Gene list: BRD-K42191735_buparlisib_HEPG2_24_h_1.11_um
Species: Homo sapiens
Database: Harmonizome dataset LINCS L1000 CMAP Signatures of Differentially Expressed Genes for Small Molecules
Set type: small molecule perturbation
Association: gene-small molecule associations by differential expression of gene following small molecule perturbation
Measurement: gene expression by L1000 assay

Increased expression (48):
1060P11.3, ABHD4, ACTN1, ADAMTS5, ADIPOQ, AQP3, ARID5B, BDH1, CCN2, CLEC2B, CXCL9, DDAH1, ERBB3, F5, FGA, FGB, FGL1, FST, G0S2, GABARAPL1, GAS1, GPX2, IL6ST, IRS2, KLF9,
KRT18, LGALS3BP, LPL, LYZ, MLPH, N4BP2L2, OGT, PCK1, PLIN1, PPARG, RAB4A, RBP4, S100P, SERPINE2, SIK1, SLC2A10, SLC67A1, SPDEF, STEAP1, TFF1, TFPI, TSPAN4, YBX3

Decreased expression (22):
ADRB2 AIM2 CADM1 CCNB2 CLU CXCL14 DDIT4 EPHA3 FRZB HMOX1 HOPX IARS2 IFI6 MALL NDNF PENK PLK1 PTGDS RPA1 SST TOP2A TPD52L1
